SARS-BatSRBD_72Hour_23935999_GSE47961
Homo sapiens, Harmonizome dataset GEO Signatures of Differentially Expressed Genes for Viral Infections

Study: GSE47961
Link: http://www.ncbi.nlm.nih.gov/geo/query/acc.cgi?acc=GSE47961
Set type: virus perturbation
Association: gene-virus associations by differential expression of gene following viral infection
Measurement: gene expression by microarray

Increased expression (300):
BCL2L11, FBXO24, TRERF1, DNAJC24, DUSP1, VMP1, MCTP2, ATP9B, MAFF, INTS6, CHTOP, RICTOR, RUFY3, ACSL3, C1orf21, PMS1, RPS23, RPL32P3, SRSF7, HAUS3, CHD1, ZNF251, NIPBL, TRIO, ATOSA,
SPMIP4, MPZL1, TBC1D12, RAB43, MTHFR, B4GALT5, MARCHF5, TRMT44, APAF1, INPP5E, EAPP, FOS, ZDHHC7, CTDSPL2, LUC7L3, CEBPD, SCML1, RAB5A, SEMA6A, TLK2, POLR3C, ZNF655, NAIP, PARP11, LPAR6,
LMO2, IER3, MIS12, SUN1, ENY2, C17orf100, MLLT3, ZFP36, PTP4A1, SBDS, ZNF551, SLC52A3, REEP3, CCT6A2P, RESF1, NHLRC3, CDK12, MORC3, RBM3, CD55, TASOR, XAF1, BTG2, PDCD4, ZFP36L2,
ARID5B, PIM3, MOCOS, TOP6BL, ZMYND8, HES1, HLA-F, HS3ST1, TMEM87B, LOC100507217, TRIM22, TUBE1, PTGES3, TMEM204, UVSSA, GCN1, LINC00623, RNF213, EFNA5, SAMD8, SP140, HMGN2, ZFP91, ARRDC2, KDM6A,
PRPSAP1, ITGA6, DUSP5, LSM12, ID1, CAPN10, MYO9A, VEGFA, DIS3L2, TCERG1, EGR1, EME2, GPCPD1, CCNC, ARID2, CPEB2, HNRNPH1, BMPR2, ASAP1, PPM1B, CLIC1, RBM4, MPP3, IMPACT, MYCBP2,
JUNB, ZNF461, SERP1, MAGT1, PCGF6, NR4A2, FBXW2, OSTC, TRIM14, ATP1B1, AEBP2, GK5, ADAR, TRAPPC10, NFKBIZ, RNF217, RAB2A, USP25, ZC3H12A, EEIG1, TTC13, COL17A1, ATL2, RBM7, UFD1,
SGK1, RASSF10, GLRX2, FAM135A, DENND4C, TMEM165, CCDC144A, RELCH, ZNF284, GALNT2, PIP4K2A, KLF6, RIN2, KAT2B, CYP51A1, LOC100131564, ZC3HAV1, XPO1, IER2, IL1R1, TMPO, ST7-AS1, FBXL5, PCGF5, CXCL2,
CLDN8, ZNF552, ZNF750, AKIRIN2, FOSB, NEDD1, CACUL1, CNBP, IFI27, SLC44A3, CXCL1, BRWD1, STAT6, KIAA1586, UBE2D3, ZBTB26, FAM241A, ZNF250, PGAP4, SZRD1, EIF5, SYBU, RNF39, C3orf38, ALDH1A3,
UBE2K, ASXL2, ZNF550, BNIP2, CASP7, ANKRD36, ANKRD20A11P, RBBP8, OIP5-AS1, TIA1, RPL26, SOWAHC, CFL2, HSH2D, KRT24, CGGBP1, SRFBP1, IRF9, ZMYM2, LOC100294145, BLZF1, SH2B3, LOC399491, SLC25A25, PTPN13,
SIK1, STAT5A, CHODL, TPCN1, COG5, ID2, ZC3H11A, TOB1, CCNL1, MCL1, RFXAP, HLCS, CDKL5, PHF11, PC, RAB28, MICB, TAOK3, MAP3K5, GZF1, DENND6A, NAE1, FASTKD2, DMTF1, MARK1,
HDAC7, SMAD3, EXOC7, ZFYVE28, MAP3K7, SPRY2, DYRK1A, PLEKHA5, IRS1, ABI1, SMAD4, PI3, PROSER1, SUPT7L, CYLD, YEATS2, TBL2, IKZF5, SLC38A2, DUSP2, GLRX3, PRR12, HBEGF, CARD9, FBXO5,
PIGL, TLE4, PPT2, PHLDA2, SNAI1, LOC153811, RPS6KC1, ATF3, ITSN1, TBP, RTL6, LRRC59, GOLGA8T, LACTB, CREB1, SETD2, VPS37C, UBQLNL, USP42, R3HDM1, CYP1B1, PDSS2, FRMD4B, EGR2, SEH1L

Decreased expression (300):
SPRYD3, MGST2, SCAMP2, JAK1, HMOX2, PLPBP, MON2, PDCD2, TMEM183BP, FAM117B, SLC35B4, IARS2, DHDDS, RTL8A, TGDS, COQ6, CCNQ, PTPN6, ANKRD12, KIAA1191, CPNE3, RBIS, KYAT1, ZNF554, LRRC37A2,
TPI1, FTL, NIPAL3, NIT1, ALKBH4, PAK1, CYP2U1, CIDEB, PDXP, ATP5F1A, RDH14, LOC730183, ZNF280D, TBCD, DNASE1L1, FXR1, ATF2, SAMD12, FAM86C1P, PPM1A, CYP20A1, NAT10, SPG21, ABHD4, PDZD11,
APLP2, NUBP1, PRPF4, PAIP2B, LRRC37A4P, STOX2, KCTD20, DMAC2, KHDC4, QARS, NONO, GPR62, FAHD2CP, CYREN, MYO1C, CIAO2A, CASD1, VPS26B, TRIM2, GPHN, LMTK2, CYBA, POLE4, RNF123, OSBPL9,
PPM1D, AKAP6, LAPTM4A, EXOC2, SPHAR, ENTPD4, MPLKIP, DPH5, SEPTIN2, NSMCE1, ENTPD6, ECI2, TRPT1, BECN1, TMEM203, DLEU1, RPS13, CIAPIN1, FGGY, CLTB, KLHL23, MPV17, FMN1, QRSL1, ZNF615,
GGCX, MRPL34, EIF3I, LRRC8B, GPN3, ALG3, MAPK1, SLC25A5-AS1, LDAF1, WDR45, TMX2, GFPT1, SCAMP5, CHPF, CRYL1, BIVM, NEU1, USP11, CHAF1B, FAM50B, SLC25A3, NUDCD2, IGIP, MRPL37, TOM1L1,
IPO5, VOPP1, HK1, RBMS3, ENO1, ATP6V0D1, MMGT1, PUSL1, PPP1R3F, PCCB, TXNL4A, CUEDC1, CDON, CYCS, PPP1R16B, LDB1, C1orf122, NAGS, RPL30, SCRN3, THAP7, ILK, TMEM230, CYB561, DICER1-AS1,
FBXO9, TIMM50, LRP8, ZNF451, RBFA, FDX1, MGST1, DAP, ACOT1, RPRD1B, PPP1R14B, ARL10, FZD3, RAB14, PGD, TXNL4B, ENO1-AS1, PLCE1, GOT1, RFX1, FNTA, IGBP1, IMMT, CTXN1, ZNF764,
DNAJC3-DT, AZU1, BTF3, LRRC37BP1, MARCHF6, WBP1L, TRIM11, NOP14, COG4, GSX1, ZDBF2, CA11, DDB1, MRPS9, MRPS5, SERPINB6, PLEKHB2, GATD3, CMTM4, ZNF691, KITLG, PNPLA4, ANKRD27, KIAA0513, CORT,
SMIM10L2A, TMEM238, LOC100288798, TAF10, APLP1, FAM53B, AKR7A2P1, RER1, RPS11, DHRS4L1, LOC100506098, ODAD1, MZT2B, SVOPL, RPS4Y2, RNASEH2A, TMEM179B, MAP1LC3A, JRK, KLK11, ZNF607, HDAC1, DNAJC16, TXNRD3, TRUB2,
IPO13, TMEM115, POLR3D, DANCR, TSR1, PEMT, NDUFA1, UCKL1, UBL7, KIAA2013, PPP1R3C, STRBP, INTS6-AS1, PHF23, FBXO7, TRIQK, LINC00239, SLC44A4, AIMP2, RPA2, TNPO3, GBA1LP, CERK, IGLV1-44, PIWIL4,
SEC62, NOL9, RNF8, KREMEN1, NOA1, CCDC92, RPSA, NUDT14, RWDD2A, NABP2, EIF3M, FIG4, TMT1A, SLC37A4, RNF20, PAFAH2, SIRT2, EIF3K, NDUFB8, AKR1A1, CCDC86, MRAS, FLJ21408, SLC11A2, MYOF,
ZNF197, CASP6, RBM23, TMEM147, PRKAB2, CAMK2A, DTYMK, ADGRA3, NDUFS7, SMC3, CWC25, METTL26, RPS21, PSD3, MGC34796, NAPSA, ZNF12, ZNF337, NFX1, LRRC37B, DNAJC7, HDHD3, DIDO1, BKGD, MLYCD
